Silenced gene: MRPL37
Species: Homo sapiens
Database: CM4AI KOLF21J CRISPRi Gene Perturbation Atlas, Harmonizome

Up-regulated genes (246):
ACAN, ACER1, ACKR2, ACTL10, ACYP2, ADAM20, ADAM7, ADAMTSL2, ADCY5, ADRA2A, AKR1B15, AKR1E2, ANAPC11, ANGPTL8, ANKRD33, ANKRD55, ANP32B, ANXA2R, APOL6, ARHGAP36, ASB11, ASGR2, ATG12, ATOSB, ATP5PD,
B3GNT4, B3GNT7, BAP1, BCAT1, BNC1, C11orf87, C15orf62, C1orf167, C2orf72, CALR3, CAPN8, CATSPER1, CCDC110, CCDC152, CCDC27, CCR4, CDH17, CDKL2, CEBPB, CEP152, CER1, CFL2, CHI3L2, CHP1, CLEC16A,
CMPK2, CNTF, CRTAM, CRYAA, CST11, CST5, CWC22, DAPL1, DAPP1, DCAF17, DDX53, DENR, DGKD, DNAAF19, DNAJB2, DOK7, DTNB, DUSP8, DYNAP, ECHDC3, EEF1A1, EFCC1, EIF1, ENDOU, ENPEP,
ESYT2, EXOC1L, FAM184A, FAM186A, FAM228A, FAN1, FCRLB, FDX2, FGD2, FZR1, GAD1, GAD2, GALNT10, GFM1, GJA3, GLT6D1, GMCL2, GMFG, GNA14, GNA15, GNAT1, GNGT2, GOLGA6A, GORAB, GPBAR1,
GREM1, HBEGF, HCLS1, HCRT, HRH1, HSP90AB1, HSPB2, IL18R1, IL31RA, IL6, IL7, IRX1, ISLR2, KRT80, LHX2, LHX5, LHX6, LIPN, LORICRIN, LRIT3, LRRIQ1, LRRN4, LRRTM4, MICOS13, MICU2,
MIIP, MLN, MON2, MRGPRF, MTMR8, MUC22, NAV3, NBPF3, NDST4, NIBAN1, NMUR2, NR5A1, NUPR1, NUTM2D, NXPE2, OCSTAMP, OLIG1, OXGR1, OXT, P2RY6, PATE1, PATL2, PAX3, PCDHA13, PCDHB10,
PDCL2, PHGDH, PIGQ, PJA1, PKP3, PLA1A, PLAAT4, PLK4, PLXDC2, POU3F2, PPDPFL, PRB2, PRKG1, PRL, PRND, PTPN7, PTPRH, PUSL1, PXT1, PYCR1, RACK1, RASSF10, RBBP8NL, RBM20, RDH8,
RFPL3, RHCG, RHEX, RMP24, RPL12, RPL13, RPL15, RPL18, RPL18A, RPL22, RPL24, RPL27A, RPL35A, RPL37, RPL38, RPLP0, RPLP1, RPS10, RPS12, RPS15A, RPS17, RPS18, RPS27A, RPS3, RPS3A,
SATB1, SCRT1, SCRT2, SERPINC1, SHISA8, SLAMF6, SLC10A6, SLC25A6, SLC26A4, SLC38A8, SLC39A1, SNAI2, SNAPC3, SNRPD2, SP140, SPATA22, SPMIP11, SRL, STARD10, STRC, SULT2A1, TAFA3, TANGO2, TBC1D26, TCEA1,
TECR, TIGIT, TM4SF20, TMEM131, TMEM156, TMPRSS13, TSPAN8, UBA7, UPK3A, USP49, VIL1, VMO1, VPS41, VSTM2L, WFDC5, WNT9B, ZNF283, ZNF320, ZNF398, ZNF726, ZNF75D
